Gene list: Genes With Both An Increase And Decrease Of EZH2 Binding In Their Promoter Regions In Corpus Callosum Of BN Vs BACHD Mice PMID31015293
Species: Mus musculus
Database: Enrichr library HDSigDB Mouse 2021
Study: PMID:31015293
Set type: gene signatures collected for Huntington's disease research
Resource: https://www.hdinhd.org/

Genes (15):
- Cog7 (component of oligomeric golgi complex 7)
- Dlgap1 (DLG associated protein 1)
- Drd3 (dopamine receptor D3)
- Fndc7 (fibronectin type III domain containing 7)
- Fsd2 (fibronectin type III and SPRY domain containing 2)
- Hip1 (huntingtin interacting protein 1)
- Kalrn (kalirin, RhoGEF kinase)
- Pitpnm3 (PITPNM family member 3)
- Plcb4 (phospholipase C, beta 4)
- Ptpn6 (protein tyrosine phosphatase, non-receptor type 6)
- Rgs6 (regulator of G-protein signaling 6)
- Sec14l4 (SEC14-like lipid binding 4)
- Slc45a1 (solute carrier family 45, member 1)
- Sp140 (Sp140 nuclear body protein)
- Svil (supervillin)
